MAEA
Homo sapiens, CM4AI KOLF21J CRISPRi Gene Perturbation Atlas, Harmonizome

Up-regulated genes (281):
CHRD, ALLC, SLC16A6, C6orf118, ZFP36, CBLN3, PBX3, RDH16, CD36, DRD2, POU3F1, CD99, NKIRAS1, GBX2, FGF6, IL40, LGR4, ERVFRD-1, CA1, TASOR2, COL6A5, GHR, OVCH1, NEDD4L, ZNF100,
RGPD5, SERPINA5, ANKRD36, ABCB1, HMX2, MLLT3, ANKRD33, UPB1, TEX26, AKNAD1, ROPN1, CHODL, TMEM95, CACNG3, ZCWPW1, LAMB4, MS4A4E, DAW1, TAS1R1, CBLIF, TIGD5, ABTB1, DOCK9, ZNF566, FGF2,
MRLN, NOS1, FNDC9, CLCA1, PRICKLE4, EDEM2, IRX5, GPRC6A, SEPTIN14, ZNF224, BAHCC1, PPP1R3C, ADAM33, LRRC43, SLC17A6, MZB1, DMP1, HHIPL2, TRIM41, ADRA1B, ACADL, PGM3, HRH1, LY6G6C, PRDM16,
TTLL8, C16orf46, IRX3, FAM78A, SEMA6D, COX7B2, LY96, SCNN1B, UBXN10, PRG4, ATOH1, EMP1, NFYC, GPR156, LECT2, HERC6, SCGN, FETUB, MAB21L1, HEATR9, SV2A, SULT1C4, HHEX, FEZ1, ERMARD,
TESK2, SLC52A1, ARHGAP36, FSCN2, BHLHA9, DERPC, SCN10A, OR51L1, CHN2, TBC1D10C, DNASE1L3, PPM1H, LIX1, MAGED4, EEA1, ERVMER34-1, BEND2, CTXND1, CD8B2, FMO3, PRELP, LRRC8E, HAUS3, SLC22A16, RNF17,
CFI, C17orf113, NOTO, KMO, EVI2A, PPP1R3A, MUC20, S100A1, KIF21A, MAGEA4, CTF1, SERPINB3, SQOR, VTA1, C7, GYPB, RNF224, PLA1A, GBA3, VWA3B, TH, SPATA9, RPS27L, GABRG1, OSGIN1,
NHLRC1, CYP2A6, SMIM22, HAPLN4, SH3RF3, PGD, MAPK12, PIWIL3, KDM4B, PCDHA2, EGR2, ALKAL1, CD86, PATE2, EBI3, JMJD1C, PIK3R6, NIPAL2, INCA1, LOC122526780, CCN5, MRPL43, ARC, ZNF705D, KRIT1,
METTL21C, ARHGEF12, SLC9D1, MYOM2, SLC24A4, CMC1, TPTE2, AADACL3, TELO2, ZBTB10, CTRL, ATP2B3, DNM1L, UCP1, HLF, PCDHB4, CDHR4, CLCNKA, TMEM176A, OIT3, PLA2G5, SMLR1, COL14A1, SLC7A9, NHLH1,
DNAAF1, MPHOSPH10, SERPINE1, POSTN, CLUL1, CHRNB3, MIA3, CPB2, SIAH3, CHRAC1, PHACTR3, ESR1, LRRC15, CFAP276, TOMM20L, C1orf162, CTSK, HIC1, SPAM1, PRICKLE1, DNMT3L, KLF5, GGN, LINS1, LY6S,
OTP, ITGB2, TRPS1, SLC22A13, LIPH, CLEC4A, S100Z, TTC21A, PCDHB10, SFT2D3, CFB, COL22A1, HELZ, PNLDC1, ODAD1, OGDHL, MORN5, ZFP57, NPIPB9, OR2A1, CFAP95, ANXA2R, MAGIX, APOBEC3H, CDS2,
CFAP65, SMIM35, AANAT, APOH, CNGB1, TARDBP, GNAI1, LMOD1, SLC22A8, OBI1, DPYSL3, TERB1, DENND6B, HLA-DPA1, ZNF287, PRRG4, RECQL5, C11orf52, MLXIPL, CALHM3, RAB6C, FAM186A, GOLGA6C, THSD1, FAM90A1,
C8orf74, RSPH10B, NDUFS2, HDAC9, TSHZ1, RIMBP2
